Gene list: ethaverine-3375
Species: Homo sapiens
Database: Harmonizome dataset CMAP Signatures of Differentially Expressed Genes for Small Molecules
Set type: small molecule perturbation
Association: gene-small molecule associations by differential expression of gene following small molecule perturbation
Measurement: gene expression by microarray

Increased expression (98):
- LARP4B (La ribonucleoprotein 4B)
- SLIT1 (slit guidance ligand 1)
- MUC5AC (mucin 5AC, oligomeric mucus/gel-forming)
- PDE9A (phosphodiesterase 9A)
- SRC (SRC proto-oncogene, non-receptor tyrosine kinase)
- GAS2L1 (growth arrest specific 2 like 1)
- PAX9 (paired box 9)
- SLC11A1 (solute carrier family 11 member 1)
- MIR9-1HG (MIR9-1 host gene)
- FRMD1 (FERM domain containing 1)
- DPF1 (double PHD fingers 1)
- ABCC3 (ATP binding cassette subfamily C member 3)
- EML2 (EMAP like 2)
- FBN1 (fibrillin 1)
- STS (steroid sulfatase)
- CASP2 (caspase 2)
- CEP41 (centrosomal protein 41)
- FYB1 (FYN binding protein 1)
- ZNF76 (zinc finger protein 76)
- SH3BP2 (SH3 domain binding protein 2)
- IGFBP5 (insulin like growth factor binding protein 5)
- IL23A (interleukin 23 subunit alpha)
- MPL (MPL proto-oncogene, thrombopoietin receptor)
- MEF2C (myocyte enhancer factor 2C)
- ARHGEF4 (Rho guanine nucleotide exchange factor 4)
- SEC14L5 (SEC14 like lipid binding 5)
- COL19A1 (collagen type XIX alpha 1 chain)
- ARTN (artemin)
- KCNMA1 (potassium calcium-activated channel subfamily M alpha 1)
- PSG4 (pregnancy specific beta-1-glycoprotein 4)
- NDUFA5 (NADH:ubiquinone oxidoreductase subunit A5)
- BDKRB2 (bradykinin receptor B2)
- RBM17 (RNA binding motif protein 17)
- SLN (sarcolipin)
- AGMAT (agmatinase (putative))
- NDUFA2 (NADH:ubiquinone oxidoreductase subunit A2)
- LMNA (lamin A/C)
- TYRO3 (TYRO3 protein tyrosine kinase)
- RPL35A (ribosomal protein L35a)
- PBXIP1 (PBX homeobox interacting protein 1)
- PEG10 (paternally expressed 10)
- REM1 (RRAD and GEM like GTPase 1)
- TPMT (thiopurine S-methyltransferase)
- DOCK6 (dedicator of cytokinesis 6)
- MAPRE3 (microtubule associated protein RP/EB family member 3)
- ARC (activity regulated cytoskeleton associated protein)
- SULT4A1 (sulfotransferase family 4A member 1)
- WWP2 (WW domain containing E3 ubiquitin protein ligase 2)
- PCLO (piccolo presynaptic cytomatrix protein)
- LARP6 (La ribonucleoprotein 6, translational regulator)
- MAPK14 (mitogen-activated protein kinase 14)
- TEF (TEF transcription factor, PAR bZIP family member)
- SHANK2 (SH3 and multiple ankyrin repeat domains 2)
- DYRK1B (dual specificity tyrosine phosphorylation regulated kinase 1B)
- ADGRA2 (adhesion G protein-coupled receptor A2)
- EPM2A (EPM2A glucan phosphatase, laforin)
- CBFA2T2 (CBFA2/RUNX1 partner transcriptional co-repressor 2)
- RABGAP1L (RAB GTPase activating protein 1 like)
- CDH8 (cadherin 8)
- AJAP1 (adherens junctions associated protein 1)
- PTK2B (protein tyrosine kinase 2 beta)
- MLLT10 (MLLT10 histone lysine methyltransferase DOT1L cofactor)
- RPH3A (rabphilin 3A)
- ERCC2 (ERCC excision repair 2, TFIIH core complex helicase subunit)
- CLCA1 (chloride channel accessory 1)
- DLL3 (delta like canonical Notch ligand 3)
- KCNAB2 (potassium voltage-gated channel subfamily A regulatory beta subunit 2)
- SLC7A1 (solute carrier family 7 member 1)
- PRKACA (protein kinase cAMP-activated catalytic subunit alpha)
- CD47 (CD47 molecule)
- FHL1 (four and a half LIM domains 1)
- MX1 (MX dynamin like GTPase 1)
- PPFIBP2 (PPFIB scaffold protein 2)
- GADD45GIP1 (GADD45G interacting protein 1)
- KPLCE (KPRP N-terminal and LCE C-terminal like protein)
- NPR2 (natriuretic peptide receptor 2)
- GPER1 (G protein-coupled estrogen receptor 1)
- XAF1 (XIAP associated factor 1)
- ELAVL4 (ELAV like RNA binding protein 4)
- PWAR5 (Prader Willi/Angelman region RNA 5)
- GSTM5 (glutathione S-transferase mu 5)
- BMP1 (bone morphogenetic protein 1)
- PPP5C (protein phosphatase 5 catalytic subunit)
- WTAP (WT1 associated protein)
- SERHL2 (serine hydrolase like 2)
- B3GNT4 (UDP-GlcNAc:betaGal beta-1,3-N-acetylglucosaminyltransferase 4)
- ATP10A (ATPase phospholipid transporting 10A (putative))
- NUP88 (nucleoporin 88)
- ZEB1 (zinc finger E-box binding homeobox 1)
- CYP24A1 (cytochrome P450 family 24 subfamily A member 1)
- ATG10 (autophagy related 10)
- APBB2 (amyloid beta precursor protein binding family B member 2)
- RASIP1 (Ras interacting protein 1)
- MXRA8 (matrix remodeling associated 8)
- TM4SF1 (transmembrane 4 L six family member 1)
- AMPH (amphiphysin)
- IFIT1 (interferon induced protein with tetratricopeptide repeats 1)
- KCNN1 (potassium calcium-activated channel subfamily N member 1)

Decreased expression (99):
AXIN1, KREMEN2, BCAS1, IL17RA, TEP1, ZNF862, ERN1, TCTN2, GPR143, PPP1R9A, C3, USB1, IFT140, CORT, C6orf47, CDKL3, TMPRSS3, DUSP2, RPL10L, APLP1, AHNAK2, NPIPB15, GUCY1B2, CIC, SCUBE2,
ZFHX4, PIP5K1C, OSMR, TRIM36, INPP5E, SMARCD3, GRAMD1C, KCNK5, SFXN1, PGGHG, TLR5, ONECUT2, AP1S1, BCL11B, MAPK10, THRAP3, TMEM242, CFD, NOL12, ADM, DNM3, ITGA3, DPY19L1P1, CTNNBIP1, OLFML2A,
HOXC8, ETNK2, NT5DC3, PLA2G4C, TRIM5, CGA, CRIP1, C14orf93, ATAT1, IPPK, DBF4B, FBXW7, TRPV6, TMPRSS4, GTF2A1, VGF, DNAJA4, IL1RAPL2, PMEL, DSCAM, SLC5A5, NYNRIN, GMPR, SLC37A1, HPX,
FBXO2, GEMIN8, PDIA3, RNF19A, PTPRCAP, RHBG, CAMK4, BCORL1, XAB2, VASH1, RCAN3, MC1R, ABI3BP, ZNF211, PAIP2B, KANSL1L, USP20, NOS1AP, ARPIN, DSC2, PEX26, SREK1IP1, YJU2, CNR2
